Organism: Homo sapiens
Source: CM4AI KOLF21J CRISPRi Gene Perturbation Atlas, Harmonizome

Up-regulated genes (224):
TMEM255A, ARHGEF19, SLC22A10, ZBED6, RPGR, SPOPL, OR13A1, CH25H, OTOF, CLDN14, PCDHGA3, FRY, TSLIG3B, SYTL1, MCCD1, LOC107986837, ACSBG2, BNC1, MIOX, AXL, FCRL4, TMEM121, LRIT3, DMBX1, IARS1,
BTNL8, UBE2U, SUSD5, WAPL, WNT7B, USP14, H2AP, ZBTB26, ZMIZ2, DHX32, SSTR3, MAX, SGCA, PTGS2, SPMIP1, CEACAM19, KCTD8, NASP, TMPRSS3, SMIM22, TDRD9, PTP4A1, SMIM14, MAML3, PROX2,
PENK, NT5E, P2RY2, HMCN1, MS4A4E, DENND6A, NOLC1, UBE2Q1, TMEM88, APOL5, BAMBI, KCNA6, ANGPTL6, CHRDL2, RIIAD1, TPSB2, SSTR5, SIT1, MBD2, GAREM2, ZNF625, ULBP1, CFAP276, GDA, CYP3A4,
VWA5B2, STMN4, ATOH8, ANKRD20A1, PABPC1L2B, ANXA1, NOTUM, GBX1, HNF1B, ZNF527, LTBP2, CCNB3, GLT1D1, UBQLNL, KIAA1614, CD8B, CIMAP1C, MSANTD1, MLC1, GIPC3, TNFRSF4, SHMT1, CHIT1, TMEM132C, CAV3,
RNASE6, TPRX1, ADAT1, S100A1, SUGP2, DPRX, MIA2, AQP7, SIRPG, HAL, ANKRD53, PNLIPRP1, TMEM276-ZFTRAF1, TMEM132E, DUS2, TRUB1, YWHAZ, ANKS4B, ADORA2B, SPATA46, MC5R, H2AC6, ITGB2, CATIP, SOX14,
SAXO4, TPPP3, UCP3, NTRK2, MILR1, ADH1A, KIAA1755, CDC123, BCCIP, KRT222, GAGE10, RNF113B, ANXA2R, EBI3, TMPRSS15, GPRC5D, DDI2, DYNAP, DNMT3L, PNLIPRP3, MDFIC, AADACL3, SRD5A2, FOXA2, VXN,
PRSS57, FAM3B, ALOX15B, RLN1, XCL2, GOLGA6A, GBA3, EIF5A2, USP11, GREP1, LRRC25, ATP2B3, BMPR1B, ART1, PCDHB1, P2RX6, AWAT1, ARL14EPL, PRP4K, TEX53, MAEL, SOWAHA, LGI1, HSD17B13, SIX3,
ZNF648, TENM2, EDC3, OR8A1, LCT, CDSN, ZNF426, MED9, CSF3R, FLI1, MAGEB1, CHRM1, SIGLEC11, SLC6A20, IZUMO1, KCNT1, ICE2, PAX7, TBCK, CFHR3, SLC22A9, MAGEC3, SOSTDC1, RSAD2, ENTPD3,
MSC, SLC43A1, VMO1, ZAR1, ALDH16A1, S100A14, RNF123, HSPB9, DYNLRB2, NPR3, COX7B2, JPH3, FDPS, SOX18, ARSK, SMIM41, SIM1, RASA4B, CST7, MYZAP, RNF39, ZFP36L1, CLRN1, PIGT

Silenced gene: OBSCN
